Gene set: CPC002 HCC515 24H-palda-10.0
Species: Homo sapiens
Database: Enrichr library LINCS L1000 Chem Pert
Set type: genes differentially expressed after treatment with a drug or compound
Resource: https://clue.io/

Up-regulated or higher (96):
- ABCA4 (ATP binding cassette subfamily A member 4)
- ADCY2 (adenylate cyclase 2)
- AGPAT4 (1-acylglycerol-3-phosphate O-acyltransferase 4)
- AHNAK (AHNAK nucleoprotein)
- AKT1 (AKT serine/threonine kinase 1)
- ALDH6A1 (aldehyde dehydrogenase 6 family member A1)
- ALPG (alkaline phosphatase, germ cell)
- AMT (aminomethyltransferase)
- AMZ2 (archaelysin family metallopeptidase 2)
- ANK1 (ankyrin 1)
- ANK2 (ankyrin 2)
- APOC4 (apolipoprotein C4)
- APOD (apolipoprotein D)
- ARHGAP12 (Rho GTPase activating protein 12)
- ARHGAP19 (Rho GTPase activating protein 19)
- ARHGAP22 (Rho GTPase activating protein 22)
- ARHGAP33 (Rho GTPase activating protein 33)
- ASPH (aspartate beta-hydroxylase)
- ASRGL1 (asparaginase and isoaspartyl peptidase 1)
- ATP2A3 (ATPase sarcoplasmic/endoplasmic reticulum Ca2+ transporting 3)
- ATP6V1C1 (ATPase H+ transporting V1 subunit C1)
- ATP6V1E1 (ATPase H+ transporting V1 subunit E1)
- ATXN2L (ataxin 2 like)
- AUP1 (AUP1 lipid droplet regulating VLDL assembly factor)
- BIRC2 (baculoviral IAP repeat containing 2)
- BRCA2 (BRCA2 DNA repair associated)
- C19orf53 (chromosome 19 open reading frame 53)
- CASP6 (caspase 6)
- CCDC144A (coiled-coil domain containing 144A)
- CCDC25 (coiled-coil domain containing 25)
- CCNL2 (cyclin L2)
- CD40 (CD40 molecule)
- CDC23 (cell division cycle 23)
- CDKN2D (cyclin dependent kinase inhibitor 2D)
- CEBPD (CCAAT enhancer binding protein delta)
- CEP76 (centrosomal protein 76)
- CETN1 (centrin 1)
- CLASP2 (cytoplasmic linker associated protein 2)
- CLDN7 (claudin 7)
- CPD (carboxypeptidase D)
- CRTC1 (CREB regulated transcription coactivator 1)
- CYP2E1 (cytochrome P450 family 2 subfamily E member 1)
- DDX19A (DEAD-box helicase 19A)
- DLEC1 (DLEC1 cilia and flagella associated protein)
- EDA (ectodysplasin A)
- EHD1 (EH domain containing 1)
- EHMT1 (euchromatic histone lysine methyltransferase 1)
- ELP4 (elongator acetyltransferase complex subunit 4)
- ESR1 (estrogen receptor 1)
- FAM149B1 (family with sequence similarity 149 member B1)
- FLJ42627 (uncharacterized LOC645644)
- FOXG1 (forkhead box G1)
- FRS2 (fibroblast growth factor receptor substrate 2)
- GADD45B (growth arrest and DNA damage inducible beta)
- GAPDH (glyceraldehyde-3-phosphate dehydrogenase)
- GHR (growth hormone receptor)
- GLP1R (glucagon like peptide 1 receptor)
- GNAT1 (G protein subunit alpha transducin 1)
- GNRHR (gonadotropin releasing hormone receptor)
- GRN (granulin precursor)
- GSTM1 (glutathione S-transferase mu 1)
- HADHA (hydroxyacyl-CoA dehydrogenase trifunctional multienzyme complex subunit alpha)
- HBB (hemoglobin subunit beta)
- HDAC6 (histone deacetylase 6)
- HDGFL3 (HDGF like 3)
- HSPH1 (heat shock protein family H (Hsp110) member 1)
- INVS (inversin)
- IPPK (inositol-pentakisphosphate 2-kinase)
- ITPR2 (inositol 1,4,5-trisphosphate receptor type 2)
- KLHL27 (kelch like family member 27)
- LARP4 (La ribonucleoprotein 4)
- MAIP1 (matrix AAA peptidase interacting protein 1)
- MELK (maternal embryonic leucine zipper kinase)
- NKAPD1 (NKAP domain containing 1)
- NOL3 (nucleolar protein 3)
- NR2C2 (nuclear receptor subfamily 2 group C member 2)
- NR2E1 (nuclear receptor subfamily 2 group E member 1)
- NXT1 (nuclear transport factor 2 like export factor 1)
- PLA2G2E (phospholipase A2 group IIE)
- PLCE1 (phospholipase C epsilon 1)
- PLS1 (plastin 1)
- PMAIP1 (phorbol-12-myristate-13-acetate-induced protein 1)
- PPARG (peroxisome proliferator activated receptor gamma)
- PSMB8 (proteasome 20S subunit beta 8)
- PTK2B (protein tyrosine kinase 2 beta)
- RAB27A (RAB27A, member RAS oncogene family)
- RASGRF1 (Ras protein specific guanine nucleotide releasing factor 1)
- RNF19A (ring finger protein 19A, RBR E3 ubiquitin protein ligase)
- RNF34 (ring finger protein 34)
- SMARCA4 (SWI/SNF related BAF chromatin remodeling complex subunit ATPase 4)
- SMC1A (structural maintenance of chromosomes 1A)
- STIMATE (STIM activating enhancer)
- TANK (TRAF family member associated NFKB activator)
- UBQLN2 (ubiquilin 2)
- ZNF287 (zinc finger protein 287)
- ZSCAN32 (zinc finger and SCAN domain containing 32)

Down-regulated or lower (40):
AHSA1, ANAPC5, APOOL, APRT, BICD2, CACNA1I, CAD, CALM1, CDC14A, CNOT3, CNOT8, COPS8, DAXX, DNAJC6, DNPH1, ERG28, F3, GATA1, GATA3, GNPAT, IFI44L, KCND3, KNOP1, LDB3, NEU2,
NPM1, NPM3, NR2E3, NRG1, OXA1L, PCLAF, PPP1CA, PPWD1, PUM2, SYNRG, TALDO1, TANC2, TBC1D1, TCF12, UBE3C
